Gene set: XDH
Species: Homo sapiens
Database: Enrichr library LINCS L1000 CRISPR KO Consensus Sigs
Set type: genes differentially expressed after knockdown, knockout, mutation or overexpression of the named gene
Resource: https://maayanlab.cloud/sigcom-lincs/#/Download

Up-regulated or higher (247):
ABCB6, ABCC4, ACADVL, ACP5, ACVR1B, ADAMDEC1, ADCY2, AK1, AKAP8, AKR1C3, AKR7A2, AMPD2, ANPEP, ARB2A, ARPC4, ATP2B1, ATP6V0A1, BASP1, BCKDK, BMP2K, BNIP3, BST2, C1QA, C1QB, CA11,
CA2, CCL13, CCL19, CCL2, CCL8, CCND1, CD36, CDC20, CDK11A, CDK17, CENPT, CERK, CHI3L1, CKM, CLCN3, CLIC2, CLU, CNN3, COL3A1, COPS7A, COXFA4L2, CRP, CSF2RB, CXCL10, CXCL13,
CXCL14, CXCL9, CYBRD1, DAB2, DEPP1, DEPTOR, DHRS11, DIPK1A, DLK1, DMXL2, DNAJA3, DSE, DUSP5, EFNB2, EHD2, EMP3, ENPP2, EXOSC4, FBN2, FGFR3, FIS1, FKBP11, FKBP1B, FOXD1, FSD1,
FTH1, FUCA1, FZD2, G6PD, GALNT1, GALNT10, GAS1, GCG, GLUD1, GNA11, GNG11, GOLM1, GPNMB, GRIA2, GTPBP1, HIC2, HMGCS2, HNMT, HNRNPH2, HOXC10, HSD17B2, IDO1, IFI30, IGSF3, JCHAIN,
KANK2, KAT2B, KCNE4, KCNJ2, KIAA0232, KLHL41, KRT18, KRT23, LIMA1, LMNA, LOXL2, LRRC17, LTF, LY6E, MAEA, MAPK6, MB, MBOAT7, MCM5, MEIS1, MGLL, MGRN1, MLF2, MMP9, MN1,
MOK, MSC, MT1E, MT1F, MT1G, MT1H, MT1HL1, MT1X, MTA1, MTCL1, MYBPC1, MYL1, NACC2, NETO2, NF2, NFIC, NNMT, NUCB1, NUPR1, NXT2, PACSIN2, PAFAH1B1, PARVB, PBXIP1, PCK1,
PCLAF, PCSK6, PDE2A, PDE4A, PDGFC, PDGFD, PDLIM4, PDLIM7, PDPK1, PEG10, PFKM, PFN2, PHLPP2, PKM, PLAGL1, PLD3, PLK1, PLK2, PLXND1, PMP22, PON2, POSTN, PPP1R3C, PRKAR2B, PRKCZ,
PSTPIP2, QPRT, RAB8A, RABAC1, RANBP1, RAPGEF2, RGL1, RIPOR2, RNASE1, RNF19B, RTN2, RUBCN, SCGB1D2, SCRG1, SEC14L1, SEC16A, SEC24A, SELENOP, SERHL2, SERPING1, SH3BGRL, SHOX2, SIDT2, SLC22A4, SLC24A3,
SLC26A3, SLC37A4, SLC6A8, SMAD1, SOCS1, SOX9, SPRED2, SRGN, SSBP2, STAB1, STK26, SUB1, SUPV3L1, TACC3, TAX1BP3, TBC1D9, TFAP2A, TGFB1, TGFBI, THOC6, TIMM22, TLE4, TMSB15A, TNC, TNFRSF1A,
TNIP2, TNKS, TNNC2, TNNI2, TNNT1, TNS3, TRIP6, TSKU, TSPAN4, TUBA4A, TYMP, UAP1, UBR4, UROD, USP48, VCAM1, VOPP1, VWF, WDR7, XYLT1, ZG16, ZZEF1

Down-regulated or lower (245):
ABLIM1, ADD3, ADGRG6, AEBP1, AGTPBP1, AIDA, AKIRIN1, AKT3, ALDH1A3, ALDH2, ALDH3A2, ALDH5A1, AMACR, ANXA1, ANXA3, AOPEP, APOD, AREG, ARHGDIB, ASCL1, ATP10B, AZIN1, BHLHE41, BMP4, BMP7,
BPHL, C3, C7, CALB1, CALD1, CAPRIN1, CARHSP1, CCN1, CCN2, CCNL1, CCR2, CD200, CD48, CD55, CD8A, CD99, CDH1, CEACAM5, CEMIP, CFI, CHAC1, CHL1, CHRDL1, CLDN1, CLDND1,
CLEC2B, CNIH4, CNPY3, COL10A1, COTL1, CST1, CST7, CSTA, CSTB, CTTN, CX3CR1, CXADR, CXCL1, CXCL5, CXCL8, DDIT3, DDX5, DEFB1, DEGS1, DHRS3, DKK1, DNAJA1, DNAJC10, DPEP1, DSP,
DUOX2, DYNLL1, EHD3, ELF3, EMP2, EPCAM, ERAP2, ERBB3, ESRP1, ETS1, EXOC5, F2R, F2RL1, FABP5, FAIM, FDX1, FERMT1, FILIP1L, FYB1, FZD6, GATA6, GMDS, GPM6B, GPX2, GREB1,
HEBP2, HOMER2, HOXC6, HS2ST1, HSP90AA1, HSP90AB1, HSP90B1, HSPA12A, HSPA2, HSPA5, HSPD1, HSPE1, IKBKE, IPO13, JAG1, KANK1, KCTD12, KCTD20, KLF6, KLK10, KLK11, KLK6, KLK8, KLRK1, KRCC1,
KRT13, KRT81, LAMA3, LAMB1, LAMC2, LCK, LCN2, LCP1, LEFTY1, LPXN, LRP4, LRRFIP1, LY6D, MAL, METRN, MGP, MOXD1, MPDZ, MSLN, MSMB, MTPAP, MUC4, MX1, MXRA5, MYO1B,
MYO6, MYRF, NEBL, NEDD9, NELL2, NFE2L3, NINL, NPIPB3, NPM1, NRN1, NVL, OPHN1, OSTF1, PCCB, PCDH9, PCP4, PCYOX1, PDIA3, PDIA6, PEBP1, PERP, PLAAT3, PLAC8, PLIN2, PLLP,
PMEPA1, PRKCQ, PRNP, PSAT1, PTCH1, PTGES, PTPRN2, RAB11FIP1, RAB25, RARRES1, RBMS1, RBP4, RFNG, RGCC, RMND1, RNASET2, RNF128, RPS25, RRAGA, S100A10, S100A7, S100P, SCD5, SCEL, SCNN1A,
SDHD, SEMA3B, SERINC5, SERPINA3, SERPINA5, SERPINB5, SFRP4, SLC12A2, SLC2A3, SLC38A2, SLCO1B3, SNAPC3, SORD, SPON2, SPRR3, SRPX2, ST14, STEAP1, SUPT3H, SYK, TACSTD2, TCF7, TCN1, TESC, TFF1,
TGFBR2, THBS2, TMEFF1, TMEM230, TMEM260, TMEM63A, TMPRSS4, TNFSF10, TNFSF4, TRH, TSPAN8, TSPYL5, TUBB2A, WDR26, WFDC1, WFDC2, ZNF195, ZNF281, ZNF426, ZNF721
